anemia DOID-2355 human GSE4619 sample 792
Homo sapiens, Enrichr library Disease Perturbations from GEO

Study: GSE4619
Set type: genes differentially expressed in disease samples or models against controls
Resource: http://www.ncbi.nlm.nih.gov/geo/

Up-regulated or higher (289):
FABP5, RAB27B, HSPD1, HMGN3, VCAM1, LAMTOR5, PSMB4, OAT, GARS1, ITM2A, ATRAID, DRG1, ATP5F1C, DYNLL1, RPL8, PLEK, NME1, MYB, RPL31, ATP5MC1, PSMD14, IFITM3, PSMB8, GAR1, DCAF6,
CCNG1, EMG1, APEX1, ODC1, ERH, ECHS1, UBE2L6, RPL36AL, RPS21, NARS1, NCF4, NUP37, RPSA, RFC4, STAT1, EPB41L4A-AS1, TRIAP1, ALDH9A1, HLTF, LYL1, PPIH, COX6B1, ATP5MK, UBAC1, MFAP1,
CA1, MT-ND4, NMI, TIMM10, NMU, RPS27L, MRPS23, CCT7, ANKRD27, EPCAM, TIMMDC1, TRBV27, MRPL3, NDUFB5, PRG2, SRI, RAN, NHP2, PSMC1, RAC2, PSMG1, BOLA3, SNX3, RUMY4, HLA-B,
VAMP8, ATP5F1B, CFD, COPS2, RPLP0, RPA2, SNHG8, ATP6V1E1, ZFAS1, GCA, MRPS24, RPUSD4, MT-ND3, TMEM258, PRSS2, RHEX, FAM30A, LMO2, FHL2, PSMB3, SNHG32, EPSTI1, PLAC8, PRDX3, HSD17B10,
MIF, COMMD3, NDUFS6, CHCHD7, ACTR3, NDUFA8, RAP1B, RPF2, COX7A2L, FAU, MT-CO2, NOL11, DDX1, XK, ACTB, LSM7, TNFSF13B, HLA-DQA1, H1-0, CKS2, FTL, ALDOA, CHCHD1, PITPNB, SHQ1,
TST, GOT2, MGST1, TFRC, PAICS, CSNK2B, ARHGEF6, PAPSS1, DKC1, H4C5, SNHG1, CNRIP1, NDUFB2, TRMT112, NCOA7, AP2M1, OAZ1, YBX1, MT-ND2, CREG1, RPL36A, DNAJA3, SLIRP, MX1, RBX1,
ADSL, ATIC, LDHB, NDUFA12, MORF4L2, KARS1, HEBP1, NME1-NME2, PPIA, BZW2, POLR2H, BTN3A2, SNRPG, ASNSD1, NDUFS5, NDUFAB1, BLVRB, NDUFB9, TMEM230, CCNB1, BEX3, CCL18, RAB5IF, DAD1, PPA1,
POLR2G, PTPRO, CSF2RB, PTDSS1, CKS1B, NUP107, NOC3L, AKR1C3, CUTA, TM7SF3, PRDX1, HSPE1, UROD, ECI2, CCT3, COCH, SNRPD3, AHSA1, METTL5, TIMCC, COX6C, PARK7, GLO1, CDK4, FBXO7,
CLC, TPI1, UQCRFS1, HBB, LTA4H, GGCT, HBM, ARHGAP15, LST1, ASH2L, VBP1, THOC3, SOD1, IFI44L, RPLP0P6, POLE2, SDCBP, PRIM1, HBD, ADAR, PFDN5, RPL13A, UQCRH, TBC1D8, HSPA8,
HSP90AB1, IFITM1, TMEM14C, NPM1, RPS26, PSMB5, EIF4A2, IFITM2, KHDC4, PGAM1, TALDO1, NDUFA1, DLK1, SS18L2, HBA1, TOMM5, MRPS35, RBBP7, PSMA4, RPS19, MRPL18, RPL12, GTF3C6, HMBS, SNHG6,
HSD17B11, RPS18, IFI44, ICAM3, PCLAF, CCT8, ZRANB2, ITGAE, GAS5, SEC11A, IARS1, ATP5MJ, PTGES3, ANP32B, UQCRC1, ATP5MC2, HSP90AA1, DCTPP1, SELENOW, CYTL1, DANCR, MGST2, NFE2, TOMM6, PSMB9,
STRADB, DNAJA1, GTF3A, RPL34, CCT4, PDLIM1, TRA2B, HBG2, CYTOR, NEURL1B, ATP5PB, MEST, HK1, PDCD10

Down-regulated or lower (311):
PCNA, MALAT1, SIK1, FAM13B, CHSY1, TP53INP1, DNTT, VIM, TENT4A, EZH2, WDR45B, FTH1P5, HLA-DRA, RPL4, P2RY14, IER3, SLC38A2, RPS8, PIM3, DPYSL2, LRRFIP1, TM9SF2, FLT3, RPS4X, EIF3L,
TRMT5, EIF2A, FAM161B, RPL18, LTF, ZBTB21, HNRNPK, FOSB, AREG, RPS25, SELENOF, ARPC3, SRSF6, YWHAB, CXCR4, PFKFB3, TYMS, DENND5A, IGK, EDEM1, SELL, RANBP9, ELK3, ZNF367, BTAF1,
H2AC6, MOAP1, NR3C1, RPL19, KTN1, RNF4, ID2, IRF8, C12orf57, ZNF721, NR4A2, TUBA1B, TPT1, EEF1A1, EEF1B2, KLF13, SERINC1, HLA-DPA1, MS4A3, CHD1, TMSB4X, EGR1, MYADM, GADD45B, SLC7A5,
DENND6A, RPL13, BABAM2-AS1, CD99, TCF4, RRM2, RPL39, TSC22D1, GNA15, DEFA3, CXXC5, PRR11, CD9, MEF2C, HLA-DRB5, CD83, NAP1L1, SOCS2, LOC100508591, RPLP2, RPL7, DDX3Y, SYAP1, UBC, SERPINB2,
SMIM3, DUSP1, FAM43A, FAM107B, EIF3D, EIF3F, TUBA1C, SGK1, LAPTM5, PDE4B, GOLPH3, JOSD1, ARRDC2, TUBA1A, CSGALNACT2, HNRNPA2B1, SLC25A6, SRP14, SMAD7, METRNL, DDX5, PAIP2, RPS16, SLC25A5, PSAP,
MCUB, EGR3, PABPC3, RGPD8, ZNF331, HNRNPA1, ISG20, CD69, ITGAV, ELANE, RBM3, INSIG1, IER2, SRGN, CTSG, CTSL, MYL12A, RTN4, IL1B, RGS1, PAG1, ACSL1, RPS4Y1, MYL12B, BLNK,
RPL15, LOC100507625, ARRDC3, HNRNPA1P10, RPS3, CCL3, GABARAPL3, SORL1, HMGN2, MIR23AHG, HNRNPH1, CYAT1, BHLHE40, GNAS, RYBP, F13A1, ACTG1, EIF1, MAFF, RPS5, PIK3AP1, KLF4, RPL30, NRIP1, WASHC5,
H3-3B, GPR183, RPL6, RPS14P3, RACK1, GNA13, SLC2A3, BTG1, SPINK2, HMGB2, TAF7, MKNK2, PLAUR, EIF3CL, ATP1B3, DKFZP586I1420, RASSF2, MOB1B, HLA-DRB1, RPL28, FTH1, CCNI, PTGER4, B2M, ANXA1,
IFI30, RNASE2, MIR1244-3, LOC100510649, ZFP36L2, NR4A3, BZW1, EIF4G2, MCL1, GAB2, RPL27, BTG2, RPS11, GCH1, MRFAP1, RAC1, PABPC1, INAFM2, CDC42SE2, YBX3, TIPARP, MYCBP2, UHRF1, MPO, RGS2,
HIF1A, EEF1A1P9, KHDRBS1, RPL7A, SARAF, HAUS4, RPS14, IGHG2, MT-CO1, BIRC2, HLA-A, TCERG1, TMSB10, CBX3, RPL32, QARS, TNFAIP3, LYZ, ID2B, CCL4, RPL10A, RPLP1, DEFA4, RILPL2, ITM2B,
CHST15, ADA, CSRNP1, RPL5, DDIT4, FOS, IRF2BPL, NBPF15, RPS6, EIF4H, TOP2B, SYNE3, CXCL8, PPP1CB, RPS27, PRNP, BACH2, SRSF11, CD53, SMIM24, YPEL5, WASHC4, EEF1D, CEBPB, C16orf54,
RNF138, ETV3, DGKD, YWHAZ, NFKBIA, RELL1, RB1CC1, CD24, RPL9, YWHAQ, TMEM123, H2AZ1, FOXO1, VPREB1, LAPTM4A, RNF125, CD81, H3P6, BTBD3, SUMO2, TMEM135, RPL21, PTGS2, NEAT1, STK17B,
RPL11, KLF10, TSC22D3, NOP53, RCSD1, RPS3A, EIF3E, RPS7, TRIM73, PAN3, PPP1R16B
